Gene list: TLR4
Organism: Homo sapiens
Source: Harmonizome dataset LINCS L1000 CMAP CRISPR Knockout Consensus Signatures
Set type: gene perturbation
Association: gene-gene associations by differential expression of gene A following perturbation of gene B
Measurement: gene expression by L1000 assay
toll-like receptor 4. The protein encoded by this gene is a member of the Toll-like receptor (TLR) family which plays a fundamental role in pathogen recognition and activation of innate immunity. TLRs are highly conserved from Drosophila to humans and share structural and functional similarities. They recognize pathogen-associated molecular patterns that are expressed on infectious agents, and mediate the production of cytokines necessary for the development of effective immunity. The various TLRs exhibit different patterns of expression. This receptor has been implicated in signal transduction events induced by lipopolysaccharide (LPS) found in most gram-negative bacteria. Mutations in this gene have been associated with differences in LPS responsiveness. Multiple transcript variants encoding different isoforms have been found for this gene. [provided by RefSeq, Jan 2012] (NCBI Entrez Gene Database, 7099)
Link: https://ncbi.nlm.nih.gov/gene/7099

Increased expression (249):
METRN, DENND2D, HSPB1, CXCL9, LTF, EREG, POU2AF1, C7, ID3, HACD3, NUDT9, MS4A1, P2RX5, AQP9, BIRC3, GZMK, CEACAM6, PON2, LYN, ZBTB38, GNA11, BET1, FUCA1, CTBP2, YTHDF1,
SERPINE2, CCL19, PLVAP, BANK1, CD79A, CDA, RFX5, LYPLA1, CCL5, RBM47, SLC39A8, XPNPEP1, COL6A3, UPK1B, SORL1, ID1, LYZ, QDPR, GZMA, KRT8, MTHFD1, CXCL10, IFI30, LGALS3BP, GJA1,
GNG11, PACSIN2, MPO, CD19, HSPH1, ANXA3, AKR1B1, TPD52, IRAG2, RAB20, ADD3, MMP9, IL18, NUP50, CSGALNACT1, GOLM1, CD38, SCO2, NFIC, GBP1, LEF1, ALDH1A2, EPHX2, IL7R, MARCKS,
TNFAIP2, PLEKHJ1, NBL1, SLC2A5, IDO1, AKR7A3, SLC37A4, GALE, CNTN1, NAT1, PAX5, CREG1, SLC16A1, HSD11B1, CHAC1, TRIP6, BTN3A2, SPRED2, MKNK2, ALDH1A1, RGS20, MALL, NETO2, ABAT, GOT2,
CCNB1, CD27, RGS13, ABHD2, VAV3, PLCG2, CAV1, CYP4F2, NUP85, FBLN1, ERAP2, TNFAIP8, HCP5, PPP1R3C, SSX2IP, CRISPLD2, TCN1, SRM, PLA2G2D, TSPAN13, EPHB2, UBE2C, CD72, XIC, TIA1,
DGKD, TPSAB1, PFKP, CXCL13, PMEPA1, ECHS1, SCNN1A, WFDC2, NELL2, SORD, TLR4, AGL, HGD, BTK, WARS1, PARK7, TNS3, PDSS1, GPM6B, FLRT2, WIPF1, TENT4A, EFNB2, MMD, PLAAT4,
CBFB, ALDH1A3, CXCL11, SLC16A2, FSTL3, SRC, CD8A, FOXF1, CTSK, DCBLD2, FXYD2, KIAA0753, PDLIM1, MGAM, VPREB3, TYMP, EYA1, STMN1, MN1, MET, ADAMDEC1, RBM23, NID2, RPIA, TLR2,
STOM, ATXN10, PRPS2, ERAP1, GRAMD1C, CTSS, IL15, MSRB1, APOL6, TSPYL5, PLEK2, HMG20B, PSMF1, TRMT5, NAGPA, DHRS3, SYNE2, RARA, SLC4A4, NPY, DNPH1, RCAN1, PF4, CORO1A, CAV2,
SNX5, ABCC3, ACD, CS, DSE, ASCL1, KMO, NGRN, WDR77, GPRC5A, COL1A2, HLA-DPA1, CIAPIN1, TUFM, SCD, AGPAT5, SMC4, TIMM13, FSTL1, CCT2, IL21R, GATA2, THY1, SMOX, CDC6,
SRSF6, PRKCH, GTF3C1, SEL1L3, TAGLN2, CCT7, MRPL19, PLXNB2, PSD3, TBXA2R, CD79B, TMEM243, BCLAF1, CEP55, SPARCL1, SRD5A1, IPO13, ISL1, NR2F1, CILP, RAB13, ARHGDIB, SALL1, RPA3

Decreased expression (248):
FABP4, CD36, AQP3, SELENOP, TM4SF1, RPS4Y1, CLIC5, GNAS, KRT14, ADO, MMP7, GRB7, ASS1, APOD, SYNM, AKR1C3, CXCL14, PITX3, KRT5, AHNAK, PLAAT3, RAB11FIP1, RTN2, ADAMTS5, PERP,
OBSL1, GREM1, CALML3, CD55, SOX9, MIR22HG, KLK6, CAVIN3, RGCC, POLR2D, DUSP5, HOXC6, OXTR, MAPK6, MFAP5, GDF15, STON1, DOK5, KLF4, PTPRK, PI3, FXYD3, TACSTD2, PDLIM5, SERPINF1,
BMP7, DKK1, KDM5D, ELF5, KRT23, TGFBR3, AQP1, EXT1, PIM1, CLIC3, REXO2, SPON2, SCRG1, TIMP3, SOWAHC, CEMIP, PDGFA, F3, MX1, HMGCS1, GULP1, SCGB2A2, AKR1C2, ETS1, DDX3Y,
PRKCA, PROM1, SLC6A14, PKN1, JUND, LCP1, BCAT1, ALDH3B2, PKP1, SLC26A3, H1-2, JMJD1C, PHLDA2, WIPI1, EPHA2, KRT15, CALHM2, LILRA4, CREB3L2, AFP, SCAF4, GEM, GALNT3, TNS1, KRT17,
FOLR1, CRABP1, LAMP2, YES1, SASH1, TRIM2, ABCB6, TXLNA, STK38L, FCER1A, TFAP2C, FZD10, HSD17B2, ZNF331, TXN, ACVR2A, PPP1R15A, GUSBP3, ENPP1, INAVA, MYO1D, PPL, CHRDL1, SESN1, USP32P2,
HSPA2, TIMP2, NNMT, CRYAB, SCP2, TEX2, KLK5, EIF1AY, MAPKAPK2, CPVL, SIK1, NXT2, MX2, CLEC3B, PHTF2, SEPTIN10, DCTN3, KRT16, LGALS13, MAB21L2, COLEC12, SCGB2A1, C14orf132, TLK2, MUC5B,
PGC, TRIM29, PTP4A3, YPEL5, SCPEP1, TUFT1, CXCR4, HELZ, SPOCK1, NCALD, SOSTDC1, ANGPTL2, S100A9, MMP3, RTN3, CXCL6, ANOS1, SYCP2, MDK, PDLIM4, LSM5, TACC2, S100A8, MAOB, SERTAD2,
SERPINI1, SIKE1, AKR1C1, RGS2, GSTA4, EFNB3, GAB2, LY6E, MTCL2, DNM1L, EMP1, PLAT, CSRP1, CX3CR1, MAP1A, ZNF83, EGR2, DUSP10, USP9Y, BACE1, RECK, NPDC1, KLK8, SERPINA3, TNC,
ACTG2, DMAC2L, DKK4, NOTCH2NLA, CHST11, DEGS1, AK1, KRT6B, CRABP2, NUPR1, ARMCX1, RNASE1, TMEM267, RNF11, THBS2, AGT, CD99, SPRR1B, PDZRN3, SLC24A3, TAC1, NEK7, SYNE3, IL17RB, NOVA1,
EMC3, MAPK9, NUCB2, PLPPR1, BEX4, ST18, CSGALNACT2, ANKS1B, ZFP36L2, ZFP36, ZMYM2, ECI2, PTPRE, DNAJB9, IER5, PIH1D1, SLC1A5, PDZK1IP1, LDLRAD4, NPY1R, RRAGC, CDKN2A, AGTR1
